HSF1 KD HUMAN GSE12762 CREEDSID GENE 2142 DOWN
Homo sapiens, ChEA3 benchmark signatures

Content: genes that go down after a single transcription factor is knocked out, knocked down or overexpressed (GEO study)

Genes (289):
TRIB1 MIR15B RHPN1-AS1 SMYD1 CRYZ ITGA5 FNIP2 FAM230B PRAME S100A16 CAMK1D PRDM1 NCOA2 PCBD1 PLCXD1 NAP1L5 SCFD2 SLC4A8 EEIG2 SNORA2B KRT19 FITM2 NPW PRCP MUC12
GEM SOCS2 LPCAT1 CDON BBS9 TBX3 ACTN1 MIR133B TM4SF1 KPNA3 NDE1 CPOX ELAPOR1 DCAF12 RIN3 OR2L8 ATP1B1 CCDC97 ENPP1 HMOX1 STARD7-AS1 TMED10 LIMCH1 PLCH1 LPIN1
SERPIND1 DAB2 CMSS1 SPATS2L SIPA1L1 DTNB TUBAL3 EFNB2 PITPNC1 MBNL3 GAP43 CYP4A22 MSN PTPRG SLC16A14 SLC2A13 GALNT12 EGR3 ATPSCKMT MMP1 GLCCI1 MAP1LC3C TM7SF3 MMAA TBC1D2B
CYP39A1 MCM5 GXYLT2 UGT2B17 SNORD14E MIR331 APPL1 CKS2 ENDOD1 H4C12 SNORD14C ZNF852 IL7 PACSIN2 DNAJA4 IVD TSPAN5 BACE1 HSF1 WDPCP ZNF204P LPCAT3 NIPAL2 SMU1 NSF
PCDHB14 WDR82 CST1 EI24 ADRB1 SSH2 IFFO2 CTSK SLC10A5 FBXO36 CD24 PLA2G10 SMCO4 MLKL SERHL2 BHLHE40 ZNF711 DOCK4 ARL15 SLC30A4 ARHGAP18 SNORD116-20 FLOT2 SLC25A44 REEP1
H2AC20 SSBP2 CASP3 MSL2 MAPK13 USP12 STIP1 ARHGAP19 ITGA3 PLK1 TMEFF1 CUZD1 GP6 CHORDC1 TAGLN2 ITGA2 ZNF300P1 HSPH1 RGS2 GSTA1 CDC23 EIF4EBP2 PIK3R3 GAGE2E UACA
GPAM RNF126P1 H1-3 MYCNOS HGF SNORA20 ULBP3 CCDC43 FECH SPR H4C2 MIR16-2 FAM151B JMJD6 CASP7 LGR4 GFPT2 CAP2 RRH NT5E RAB2B LTBP1 MYBL2 MYO10 CCL20
RBMY2EP PSMA4 S100A10 DUSP1 IL18R1 TMEM63A CD177 CCDC127 CLU XCL2 POMK MIR517C MIR320C1 ZNF716 TIMP1 MB21D2 SPRR2D GDAP1 AGO1 TTLL5 EIF4E3 FSCN1 ITGB1BP2 CKMT1A KBTBD7
KLF10 TFDP1 MIR99B H2BC9 BAG3 RAI14 ABHD3 ACTN4 C2CD2 ZSWIM6 LINC01356 ACOT7 ARHGAP31 HSPA1A KIF13B PKNOX1 SLC44A1 TRIM50 SYNE2 DNAJB1 TRIM16L RUBCN MIR429 SELENOW HBZ
SNORA73A SACK1D RNF157 CRIPTO E2F8 PRRC2B DUSP6 AKAP5 MBOAT1 HOXA2 PPAT DNAJB4 DPYSL2 E2F7 H1-4 EGR1 HDHD2 PRSS12 BEX2 GFRA2 CDC6 PTGER4 LGALS9 RCC2 ZNF764
PTGR3 FAM234B HSPA4L ZNF75D ANKRD50 SQOR HSPA1B FEM1A PTPRJ IFT70B MBOAT2 STXBP1 FAM78A CDK19 TNIK ZNF578 PCDHB11 ZNF473 MTLN SNAI3 TMEM156 GINS2 ZCCHC14 BST2 PPP1R3F
TGFA CDK5 SSBP3 PDXDC1 ARHGAP44 FLNB TMT1B TAS2R46 CELP SERPINH1 STC1 HECA PAPSS2 GLDN
